Cell-essential genes from a targeted transcription factor screen in NCI-H82
Homo sapiens, BioGRID ORCS

this is not a genome-wide screen; the authors screened a targeted transcription factor domain library in AML versus non-AML cells

Cells: NCI-H82 (Lung Cancer Cell Line)
Setup: Timecourse, 12 Doublings
Phenotype: cell proliferation
Library: CRISPRn Targeted Transcription Factor Domain Library (Vakoc, 2018) (CRISPRn, knockout, Cas9)
Format: Pool, negative selection
Genes scored: 1427
Analysis: Log2 Fold Change (L2FC)
Hit criterion: Score.1 (CRISPR Score (CS)) < -1.5
Study: Tarumoto Y (2018), PMID 29526696

Hits (79):
- POU5F1 (POU class 5 homeobox 1): CRISPR Score (CS) -8.35
- NEUROD1 (neuronal differentiation 1): CRISPR Score (CS) -7.75
- OTX2 (orthodenticle homeobox 2): CRISPR Score (CS) -7.33
- E2F3 (E2F transcription factor 3): CRISPR Score (CS) -6.91
- SRF (serum response factor): CRISPR Score (CS) -6.9
- MYC (MYC proto-oncogene, bHLH transcription factor): CRISPR Score (CS) -6.83
- THAP1 (THAP domain containing 1): CRISPR Score (CS) -6.61
- TTF1 (transcription termination factor 1): CRISPR Score (CS) -6.57
- POU5F1B (POU class 5 homeobox 1B): CRISPR Score (CS) -6.43
- ZNF143 (zinc finger protein 143): CRISPR Score (CS) -6.41
- NRF1 (nuclear respiratory factor 1): CRISPR Score (CS) -6.37
- ATF4 (activating transcription factor 4): CRISPR Score (CS) -6.24
- MAX (MYC associated transcriptional regulator X): CRISPR Score (CS) -6.13
- TERF2 (telomeric repeat binding factor 2): CRISPR Score (CS) -6.02
- ZNF335 (zinc finger protein 335): CRISPR Score (CS) -5.72
- CTCF (CCCTC-binding factor): CRISPR Score (CS) -5.14
- NFYC (nuclear transcription factor Y subunit gamma): CRISPR Score (CS) -5.09
- CEBPZ (CCAAT enhancer binding protein zeta): CRISPR Score (CS) -4.99
- ZPR1 (ZPR1 zinc finger): CRISPR Score (CS) -4.86
- YBX1 (Y-box binding protein 1): CRISPR Score (CS) -4.82
- ZBTB17 (zinc finger and BTB domain containing 17): CRISPR Score (CS) -4.81
- YY1 (YY1 transcription factor): CRISPR Score (CS) -4.72
- SNAPC4 (small nuclear RNA activating complex polypeptide 4): CRISPR Score (CS) -4.43
- MYBL2 (MYB proto-oncogene like 2): CRISPR Score (CS) -4.32
- ZNF207 (zinc finger protein 207): CRISPR Score (CS) -4.28
- NFYA (nuclear transcription factor Y subunit alpha): CRISPR Score (CS) -4.27
- FOXD4L1 (forkhead box D4 like 1): CRISPR Score (CS) -4.2
- PHOX2B (paired like homeobox 2B): CRISPR Score (CS) -4.16
- ZBTB11 (zinc finger and BTB domain containing 11): CRISPR Score (CS) -4.15
- THAP11 (THAP domain containing 11): CRISPR Score (CS) -4.01
- HINFP (histone H4 transcription factor): CRISPR Score (CS) -4
- CDC5L (cell division cycle 5 like): CRISPR Score (CS) -3.94
- GABPA (GA binding protein transcription factor subunit alpha): CRISPR Score (CS) -3.77
- FOXD4L6 (forkhead box D4 like 6): CRISPR Score (CS) -3.72
- FOXD4L5 (forkhead box D4 like 5): CRISPR Score (CS) -3.46
- RFX1 (regulatory factor X1): CRISPR Score (CS) -3.36
- ZZZ3 (zinc finger ZZ-type containing 3): CRISPR Score (CS) -3.24
- SSRP1 (structure specific recognition protein 1): CRISPR Score (CS) -3.08
- THAP12 (THAP domain containing 12): CRISPR Score (CS) -3
- ZNF407 (zinc finger protein 407): CRISPR Score (CS) -2.79
- NFYB (nuclear transcription factor Y subunit beta): CRISPR Score (CS) -2.76
- HOXB5 (homeobox B5): CRISPR Score (CS) -2.76
- PRDM9 (PR/SET domain 9): CRISPR Score (CS) -2.71
- SNAI1 (snail family transcriptional repressor 1): CRISPR Score (CS) -2.7
- HOMEZ (homeobox and leucine zipper encoding): CRISPR Score (CS) -2.64
- KLF13 (KLF transcription factor 13): CRISPR Score (CS) -2.48
- ASCL1 (achaete-scute family bHLH transcription factor 1): CRISPR Score (CS) -2.44
- UBTF (upstream binding transcription factor): CRISPR Score (CS) -2.43
- ARID1A (AT-rich interaction domain 1A): CRISPR Score (CS) -2.42
- TFAP2E (transcription factor AP-2 epsilon): CRISPR Score (CS) -2.34
- KLF16 (KLF transcription factor 16): CRISPR Score (CS) -2.34
- TFAM (transcription factor A, mitochondrial): CRISPR Score (CS) -2.28
- ZNF516 (zinc finger protein 516): CRISPR Score (CS) -2.27
- SOX4 (SRY-box transcription factor 4): CRISPR Score (CS) -2.2
- FOXG1 (forkhead box G1): CRISPR Score (CS) -2.03
- ZNF286A (zinc finger protein 286A): CRISPR Score (CS) -2.01
- BARHL2 (BarH like homeobox 2): CRISPR Score (CS) -2.01
- ZNF236 (zinc finger protein 236): CRISPR Score (CS) -1.98
- TFDP1 (transcription factor Dp-1): CRISPR Score (CS) -1.97
- ATF6B (activating transcription factor 6 beta): CRISPR Score (CS) -1.93
- HSF1 (heat shock transcription factor 1): CRISPR Score (CS) -1.89
- PATZ1 (POZ/BTB and AT hook containing zinc finger 1): CRISPR Score (CS) -1.89
- TERF1 (telomeric repeat binding factor 1): CRISPR Score (CS) -1.85
- ZNF408 (zinc finger protein 408): CRISPR Score (CS) -1.85
- FOXD4 (forkhead box D4): CRISPR Score (CS) -1.81
- ZFP41 (ZFP41 zinc finger protein): CRISPR Score (CS) -1.78
- HMGB1 (high mobility group box 1): CRISPR Score (CS) -1.75
- POU2F2 (POU class 2 homeobox 2): CRISPR Score (CS) -1.74
- ZNF584 (zinc finger protein 584): CRISPR Score (CS) -1.73
- ZNF672 (zinc finger protein 672): CRISPR Score (CS) -1.73
- ZNF320 (zinc finger protein 320): CRISPR Score (CS) -1.72
- ZNF687 (zinc finger protein 687): CRISPR Score (CS) -1.69
- CIC (capicua transcriptional repressor): CRISPR Score (CS) -1.64
- FOXK2 (forkhead box K2): CRISPR Score (CS) -1.63
- TCF7 (transcription factor 7): CRISPR Score (CS) -1.55
- SMARCE1 (SWI/SNF related BAF chromatin remodeling complex subunit E1): CRISPR Score (CS) -1.53
- POU3F4 (POU class 3 homeobox 4): CRISPR Score (CS) -1.52
- ONECUT3 (one cut homeobox 3): CRISPR Score (CS) -1.51
- ZNF70 (zinc finger protein 70): CRISPR Score (CS) -1.51
